CPC006 AGS 6H-akt inhibitor iv-10.0
Homo sapiens, Enrichr library LINCS L1000 Chem Pert

Set type: genes differentially expressed after treatment with a drug or compound
Resource: https://clue.io/

Up-regulated or higher (138):
- ZNF365 (zinc finger protein 365)
- MIA2 (MIA SH3 domain ER export factor 2)
- ITPR1 (inositol 1,4,5-trisphosphate receptor type 1)
- CYP51A1 (cytochrome P450 family 51 subfamily A member 1)
- DPF2 (double PHD fingers 2)
- HCFC2 (host cell factor C2)
- KIF18B (kinesin family member 18B)
- ZNF839 (zinc finger protein 839)
- CPD (carboxypeptidase D)
- BTBD7 (BTB domain containing 7)
- PRAMEF11 (PRAME family member 11)
- CMAS (cytidine monophosphate N-acetylneuraminic acid synthetase)
- RARB (retinoic acid receptor beta)
- ITGB3 (integrin subunit beta 3)
- IFNGR1 (interferon gamma receptor 1)
- MARS1 (methionyl-tRNA synthetase 1)
- PNLIPRP2 (pancreatic lipase related protein 2 (gene/pseudogene))
- EPS8 (EGFR pathway substrate 8, signaling adaptor)
- CRYGC (crystallin gamma C)
- ADCYAP1 (adenylate cyclase activating polypeptide 1)
- CASP6 (caspase 6)
- ANP32A (acidic nuclear phosphoprotein 32 family member A)
- ECPAS (Ecm29 proteasome adaptor and scaffold)
- DRD2 (dopamine receptor D2)
- HSD17B11 (hydroxysteroid 17-beta dehydrogenase 11)
- REEP4 (receptor accessory protein 4)
- CEP68 (centrosomal protein 68)
- PRKAG2 (protein kinase AMP-activated non-catalytic subunit gamma 2)
- SYNRG (synergin gamma)
- ABI2 (abl interactor 2)
- PMPCA (peptidase, mitochondrial processing subunit alpha)
- ATP6V0A1 (ATPase H+ transporting V0 subunit a1)
- NTRK3 (neurotrophic receptor tyrosine kinase 3)
- ARID1A (AT-rich interaction domain 1A)
- ST3GAL6 (ST3 beta-galactoside alpha-2,3-sialyltransferase 6)
- XRCC4 (X-ray repair cross complementing 4)
- PKP3 (plakophilin 3)
- ACD (ACD shelterin complex subunit and telomerase recruitment factor)
- PUF60 (poly(U) binding splicing factor 60)
- CUL9 (cullin 9)
- LAMB4 (laminin subunit beta 4)
- CA14 (carbonic anhydrase 14)
- ZNF83 (zinc finger protein 83)
- BMP7 (bone morphogenetic protein 7)
- CYP2W1 (cytochrome P450 family 2 subfamily W member 1)
- PMP22 (peripheral myelin protein 22)
- RRP8 (ribosomal RNA processing 8)
- IGFBP1 (insulin like growth factor binding protein 1)
- CCL25 (C-C motif chemokine ligand 25)
- ZNF862 (zinc finger protein 862)
- NPAS2 (neuronal PAS domain protein 2)
- PPARG (peroxisome proliferator activated receptor gamma)
- ABR (ABR activator of RhoGEF and GTPase)
- ADCY3 (adenylate cyclase 3)
- AK2 (adenylate kinase 2)
- LSM14A (LSM14A mRNA processing body assembly factor)
- ACTB (actin beta)
- CHRM3 (cholinergic receptor muscarinic 3)
- ZP2 (zona pellucida glycoprotein 2)
- GAPDH (glyceraldehyde-3-phosphate dehydrogenase)
- NTRK2 (neurotrophic receptor tyrosine kinase 2)
- CD80 (CD80 molecule)
- INVS (inversin)
- DNAH9 (dynein axonemal heavy chain 9)
- ITGA4 (integrin subunit alpha 4)
- DDX10 (DEAD-box helicase 10)
- CYP2E1 (cytochrome P450 family 2 subfamily E member 1)
- SPICE1 (spindle and centriole associated protein 1)
- GRIK1 (glutamate ionotropic receptor kainate type subunit 1)
- ASRGL1 (asparaginase and isoaspartyl peptidase 1)
- CFH (complement factor H)
- ERAP1 (endoplasmic reticulum aminopeptidase 1)
- C11ORF48
- TAF6 (TATA-box binding protein associated factor 6)
- SIGLEC8 (sialic acid binding Ig like lectin 8)
- ZPBP (zona pellucida binding protein)
- NR2F6 (nuclear receptor subfamily 2 group F member 6)
- DPM2 (dolichyl-phosphate mannosyltransferase subunit 2, regulatory)
- HSP90B1 (heat shock protein 90 beta family member 1)
- GPER1 (G protein-coupled estrogen receptor 1)
- HLA-DOA (major histocompatibility complex, class II, DO alpha)
- ZNRF4 (zinc and ring finger 4)
- KCND3 (potassium voltage-gated channel subfamily D member 3)
- ADH5 (alcohol dehydrogenase 5 (class III), chi polypeptide)
- KCNK5 (potassium two pore domain channel subfamily K member 5)
- IGF1R (insulin like growth factor 1 receptor)
- FBXO9 (F-box protein 9)
- DYNC2LI1 (dynein cytoplasmic 2 light intermediate chain 1)
- CDHR1 (cadherin related family member 1)
- HIGD1B (HIG1 hypoxia inducible domain family member 1B)
- ACO2 (aconitase 2)
- ENSA (endosulfine alpha)
- EDAR (ectodysplasin A receptor)
- HTR5A (5-hydroxytryptamine receptor 5A)
- IL12A (interleukin 12A)
- AHCYL2 (adenosylhomocysteinase like 2)
- DICER1 (dicer 1, ribonuclease III)
- KPNB1 (karyopherin subunit beta 1)
- ASB4 (ankyrin repeat and SOCS box containing 4)
- ZNF84 (zinc finger protein 84)
- CHRNA9 (cholinergic receptor nicotinic alpha 9 subunit)
- SORBS3 (sorbin and SH3 domain containing 3)
- PCDH7 (protocadherin 7)
- CEP76 (centrosomal protein 76)
- NPBWR2 (neuropeptides B and W receptor 2)
- ILK (integrin linked kinase)
- CBLL1 (Cbl proto-oncogene like 1)
- C2CD5 (C2 calcium dependent domain containing 5)
- SLC27A3 (solute carrier family 27 member 3)
- ARID4B (AT-rich interaction domain 4B)
- ERLIN1 (ER lipid raft associated 1)
- BCL2L14 (BCL2 like 14)
- EPOR (erythropoietin receptor)
- PRCP (prolylcarboxypeptidase)
- NOX1 (NADPH oxidase 1)
- ITM2B (integral membrane protein 2B)
- KIF5C (kinesin family member 5C)
- POLR1HASP (POLR1H antisense, pseudogene)
- C11orf71 (chromosome 11 open reading frame 71)
- CLU (clusterin)
- C5 (complement C5)
- JUN (Jun proto-oncogene, AP-1 transcription factor subunit)
- JAK3 (Janus kinase 3)
- HSPG2 (heparan sulfate proteoglycan 2)
- NPRL3 (NPR3 like, GATOR1 complex subunit)
- JPT2 (Jupiter microtubule associated homolog 2)
- ALDH1L1 (aldehyde dehydrogenase 1 family member L1)
- WASHC4 (WASH complex subunit 4)
- ADCY9 (adenylate cyclase 9)
- TNPO2 (transportin 2)
- CAPN10 (calpain 10)
- ZNF821 (zinc finger protein 821)
- CARMIL1 (capping protein regulator and myosin 1 linker 1)
- ALDH7A1 (aldehyde dehydrogenase 7 family member A1)
- ENTREP3 (endosomal transmembrane epsin interactor 3)
- ITPK1 (inositol-tetrakisphosphate 1-kinase)
- HIGD2A (HIG1 hypoxia inducible domain family member 2A)
- NPHP4 (nephrocystin 4)

Down-regulated or lower (62):
CD7 APOA1 COMMD4 JADE2 ACTN4 ARHGAP15 ATP5MJ DNTTIP2 LPGAT1 DBP CDC42EP4 CYP1A1 COMMD8 EIF3H GABBR2 TALDO1 POP4 HCG4B SOX11 STK38 G3BP1 GNS LAMB4 AMOT MMP1
FKBP4 DLK1 CHRD ADSL ARHGAP26 TANC2 CCT8L2 CCZ1 CEP97 H2AZ2 CETP CD86 CACNA1I BCL11A CRTAP SLC26A1 AQP7 EED GABRA4 HTRA1 OPRM1 TMT1A KCND2 GIPC1 ATF7IP
BTF3 AAK1 CSTF1 GNAQ ENPEP ICA1 C5orf15 STX1A RREB1 STAMBP NALF2 ACAA1
